Gene list: Diphenhydramine_NCI-H596
Species: Homo sapiens
Database: Harmonizome dataset Tahoe Therapeutics Tahoe 100M Perturbation Atlas
Description: Diphenhydramine perturbation in NCI-H596 cell line (Tahoe Therapeutics)
Set type: drug perturbation
Association: gene-drug perturbation associations by differential expression of gene following drug perturbation
Measurement: gene expression by RNA-seq

Increased expression (55):
SMURF1, NALF1, LAMA4, ZFAND3, USP34, GLS2, PLOD2, TRA2B, CTNNB1, TM9SF3, GRB10, PGK1, SFTPA2, ZNF638, RAPGEF2, CHD1, SLTM, APP, PTPN12, HSPA5, DLG1, PSD3, AFF4, CLTC, LSAMP,
KPNA4, EGFR, CTBP2, PPP2R5E, MYO1E, MATR3, GPC6, PITPNC1, FNDC3B, RYBP, HSP90B1, KDM3A, DYRK1A, NPEPPS, MAML3, RPS25, TNPO1, CXCL8, WSB1, PDE10A, HDLBP, TBL1XR1, RPL23, PTK2, LDHA,
IQGAP1, PCBP3, EXT1, PTMA, NAMPT

Decreased expression (48):
- GAPDH (glyceraldehyde-3-phosphate dehydrogenase)
- VIM (vimentin)
- FN1 (fibronectin 1)
- TPT1 (tumor protein, translationally-controlled 1)
- TRIO (trio Rho guanine nucleotide exchange factor)
- IGFBP3 (insulin like growth factor binding protein 3)
- PABPC1 (poly(A) binding protein cytoplasmic 1)
- VMP1 (vacuole membrane protein 1)
- PRRC2C (proline rich coiled-coil 2C)
- MT2A (metallothionein 2A)
- ASPH (aspartate beta-hydroxylase)
- NAV2 (neuron navigator 2)
- ERO1A (endoplasmic reticulum oxidoreductase 1 alpha)
- TMSB10 (thymosin beta 10)
- CDH13 (cadherin 13)
- RPS12 (ribosomal protein S12)
- HSP90AB1 (heat shock protein 90 alpha family class B member 1)
- NDRG1 (N-myc downstream regulated 1)
- B2M (beta-2-microglobulin)
- AGAP1 (ArfGAP with GTPase domain, ankyrin repeat and PH domain 1)
- UBE2D3 (ubiquitin conjugating enzyme E2 D3)
- IGF2 (insulin like growth factor 2)
- GOLGA4 (golgin A4)
- GMDS (GDP-mannose 4,6-dehydratase)
- ITGB1 (integrin subunit beta 1)
- VCL (vinculin)
- RPS8 (ribosomal protein S8)
- MCL1 (MCL1 apoptosis regulator, BCL2 family member)
- STC1 (stanniocalcin 1)
- DSCAM (DS cell adhesion molecule)
- RPS19 (ribosomal protein S19)
- SMYD3 (SET and MYND domain containing 3)
- HNRNPC (heterogeneous nuclear ribonucleoprotein C)
- FLNB (filamin B)
- ZBTB20 (zinc finger and BTB domain containing 20)
- ZNF292 (zinc finger protein 292)
- KMT2C (lysine methyltransferase 2C)
- SIPA1L3 (signal induced proliferation associated 1 like 3)
- CD55 (CD55 molecule (Cromer blood group))
- HSP90AA1 (heat shock protein 90 alpha family class A member 1)
- EFNA5 (ephrin A5)
- PARD3 (par-3 family cell polarity regulator)
- IGF1R (insulin like growth factor 1 receptor)
- GBE1 (1,4-alpha-glucan branching enzyme 1)
- IMMP2L (inner mitochondrial membrane peptidase subunit 2)
- PDE4D (phosphodiesterase 4D)
- MED13L (mediator complex subunit 13L)
- HMGA2 (high mobility group AT-hook 2)
